# CPC002 VCAP 24H-baccatin iii-10.0

Organism: Homo sapiens
Source: Enrichr library LINCS L1000 Chem Pert
Set type: genes differentially expressed after treatment with a drug or compound
Resource: https://clue.io/

Up-regulated or higher (79):
- AHCYL2 (adenosylhomocysteinase like 2)
- ANKRD27 (ankyrin repeat domain 27)
- ANKRD36BP2 (ankyrin repeat domain 36B pseudogene 2)
- APAF1 (apoptotic peptidase activating factor 1)
- APOA1 (apolipoprotein A1)
- APPBP2 (amyloid beta precursor protein binding protein 2)
- ARHGDIB (Rho GDP dissociation inhibitor beta)
- ARMC8 (armadillo repeat containing 8)
- ASB1 (ankyrin repeat and SOCS box containing 1)
- ATG12 (autophagy related 12)
- ATP5MJ (ATP synthase membrane subunit j)
- BCL7C (BAF chromatin remodeling complex subunit BCL7C)
- BLM (BLM RecQ like helicase)
- BTN3A1 (butyrophilin subfamily 3 member A1)
- CD47 (CD47 molecule)
- CD7 (CD7 molecule)
- CD84 (CD84 molecule)
- CD86 (CD86 molecule)
- CDKL5 (cyclin dependent kinase like 5)
- CDV3 (CDV3 homolog)
- CHIC2 (cysteine rich hydrophobic domain 2)
- CLDN9 (claudin 9)
- COL5A1 (collagen type V alpha 1 chain)
- CRB1 (crumbs cell polarity complex component 1)
- DAXX (death domain associated protein)
- DEGS1 (delta 4-desaturase, sphingolipid 1)
- DNAJC4 (DnaJ heat shock protein family (Hsp40) member C4)
- EGFR (epidermal growth factor receptor)
- ELMO1 (engulfment and cell motility 1)
- ERG28 (ergosterol biosynthesis 28 homolog)
- FAM234B (family with sequence similarity 234 member B)
- FGF18 (fibroblast growth factor 18)
- FRAT2 (FRAT regulator of Wnt signaling pathway 2)
- FUBP1 (far upstream element binding protein 1)
- GJB3 (gap junction protein beta 3)
- GPAA1 (glycosylphosphatidylinositol anchor attachment 1)
- GPATCH3 (G-patch domain containing 3)
- GRK3 (G protein-coupled receptor kinase 3)
- GTF2A1 (general transcription factor IIA subunit 1)
- HCG4 (HLA complex group 4)
- HEMK1 (HemK methyltransferase 1, mitochondrial release factors N(5)-glutamine)
- HROB (homologous recombination factor with OB-fold)
- HSPA8 (heat shock protein family A (Hsp70) member 8)
- IDUA (alpha-L-iduronidase)
- ITGB5 (integrin subunit beta 5)
- JPT2 (Jupiter microtubule associated homolog 2)
- KAT7 (lysine acetyltransferase 7)
- KIFBP (kinesin family binding protein)
- KPNB1 (karyopherin subunit beta 1)
- L1CAM (L1 cell adhesion molecule)
- LYRM1 (LYR motif containing 1)
- NARS1 (asparaginyl-tRNA synthetase 1)
- OGT (O-linked N-acetylglucosamine (GlcNAc) transferase)
- OXCT1 (3-oxoacid CoA-transferase 1)
- PAK4 (p21 (RAC1) activated kinase 4)
- PRUNE1 (prune exopolyphosphatase 1)
- PSME2 (proteasome activator subunit 2)
- PTK2B (protein tyrosine kinase 2 beta)
- PTPRC (protein tyrosine phosphatase receptor type C)
- RETREG2 (reticulophagy regulator family member 2)
- RPN1 (ribophorin I)
- SGF29 (SAGA complex associated factor 29)
- SNHG20 (small nucleolar RNA host gene 20)
- STAT5B (signal transducer and activator of transcription 5B)
- TGFB2 (transforming growth factor beta 2)
- UTP25 (UTP25 small subunit processome component)
- VIPAS39 (VPS33B interacting protein, apical-basolateral polarity regulator, spe-39 homolog)
- XK (X-linked Kx blood group antigen, Kell and VPS13A binding protein)
- ZNF512B (zinc finger protein 512B)
- ZNF84 (zinc finger protein 84)
- ZNF93 (zinc finger protein 93)
- ZNHIT1 (zinc finger HIT-type containing 1)
- ZNRF4 (zinc and ring finger 4)
- ZPBP (zona pellucida binding protein)
- ZRSR2 (zinc finger CCCH-type, RNA binding motif and serine/arginine rich 2)
- ZSCAN12 (zinc finger and SCAN domain containing 12)
- ZSCAN16 (zinc finger and SCAN domain containing 16)
- ZYX (zyxin)
- ZZEF1 (zinc finger ZZ-type and EF-hand domain containing 1)

Down-regulated or lower (24):
ACOX1, AKR1C1, ATF4, ATP8B2, CALCRL, CCDC33, CCDC40, COX7A2L, DPT, ECPAS, FASTKD2, HFE, HUS1, IFT74, ITGA5, KIAA0319L, KLHL20, NAV2, NRG1, PCLAF, PLPP3, SHTN1, SMNDC1, ZNF148
